# K562_NVP-BSK805 2HCl_10nM_24h

Organism: Homo sapiens
Source: Harmonizome dataset Sci-Plex Drug Perturbation Signatures
Set type: drug perturbation
Association: gene-drug perturbation associations by differential expression of gene following drug perturbation
Measurement: gene expression by RNA-seq

NVP-BSK805 2HCl 10nM perturbation in K562 cell line at 24h timepoint (Sci-Plex)

Increased expression (500):
PLCL1 GAB2 USP32 ANK3 STXBP5 LARP1 ITFG1 ACSL3 SRPK2 COMT HSPA5 BLVRB ERC2 NUP214 SPTBN1 SSR3 PDE4D NBAS MUSK SCMH1 NKTR NOL10 PPP2R5C XPO1 PDIA6
SLC3A2 MAML2 R3HDM1 CEP350 PMEPA1 USP34 MED13L DIAPH1 LARP4B CHD9 MGAT5 POGZ RORA EIF3A IARS1 CPPED1 PRAME PCM1 ENSA KDM6A PRKCSH SMARCC1 PSMD11 RFX2 COG5
SMC6 RNF138 VPS13D PTPRA TUBA1B BCL2L1 ESYT2 AGAP1 STX8 ASH1L XPO4 DNPEP ZCCHC7 EXOC4 CARS1 ABL2 SPG11 RPS18 SFMBT2 EIF2AK3 NUMB KDM5A PHIP KLHL27 TMEM120B
IMMP2L SLC25A37 LAMP2 NUCKS1 AARS1 CHD4 RC3H1 BRINP3 RPL37A PICALM ABCC4 KPNA6 ANP32B KIDINS220 TCF7L2 HBA1 VTI1A TP53BP1 EIF4B ANKRD28 MARK3 ARFGEF1 PSME4 AHI1 PRIM2
DNAJC6 FNBP4 CDCP1 IGF2BP2 VIM UHMK1 HBA2 CDK5RAP2 SOS2 NT5C3A USP9X ATG7 MYADM GMDS RSRP1 TMOD3 NUP153 KAT6A SLC7A11 RPL32 WDHD1 MPG HOMER1 PPP3CC ATP2B1
HM13 CDC14A GEN1 TFPI GALNT15 RPS27 FAM120A NFXL1 PPP1R9B SLC25A17 PLD3 STRN KYNU KHDRBS1 RAD51C CMIP HS2ST1 SSBP2 PEAK1 RLF TP53 MTDH TXNRD1 CCDC91 ST13
PRKAR2B MON2 RERE LEPROT LDAH CALN1 SMC4 NPM1 MKI67 KIF13A ABCA3 UAP1 FASTKD1 HBG2 SDCCAG8 TUG1 CTDSPL2 UBE2E1 PCNT BAZ1B EZH2 PRKCB POLR2L XRN1 UBE2D2
LARP1B FANCA RPL37 TAGLN2 KMT2C PDS5B PCBD2 DNAJB14 ESRRB EEA1 DESI2 LRRFIP2 WRN GCLC SSH2 FHIT CCDC88A NUFIP2 ATP5F1A NDUFV3 GCN1 POLA1 ADGRV1 RSBN1 BICRAL
BLTP2 CENPP TMEM164 BRD10 MTMR1 ATP5PB ITGAV PSMD5 WDR62 OGA HBE1 CEPT1 LIMK1 EIF3D SND1 STK40 ZNF235 PPP2R5E BRD1 CSDE1 ANK1 RRP7A NRDC BAIAP2 PIKFYVE
ZC3H13 AP1S2 RYBP MPHOSPH9 GNAI3 RPS6 ATRX UBA52 MLXIP TRAPPC9 KIFC3 MAPK1 CAP1 SEM1 SIL1 SCAND3 RPS9 EEF2 TSC22D4 SCAMP2 MAPK14 RNF213 P4HA1 SYMPK KIF18B
ARID4B RNF19A GLG1 PTPN1 LIN9 BLMH FBL EIF4E SRRM1 GOLM2 SMC3 TLK1 RPS5 ECHDC1 RAPGEF2 G3BP1 CYRIB RNF24 TMEM44 ANAPC1 ZNF586 SPC25 DHX30 TMCO1 CREM
BRD7 SLC20A1 WNK1 RHOA RAB27A LSR STX12 CHPT1 RPS14 ZBTB4 BTBD9 CMTR1 STEAP1B TTC27 MORC2 YIF1B LAPTM4B HDLBP KLHL20 CELSR2 TAF7 CCDC125 TACC3 ECI2 ADCY8
LUC7L GATAD2A BRD9 GPCPD1 ENTPD5 FARS2 KBTBD2 MRPL20 PPP1R21 HS3ST3A1 SMARCC2 NCOA2 VPS8 ATXN2L ARTN EHBP1 FAM222B SP3 HNRNPA1 DENND4A CDK17 RRM1 NABP1 RPL10A LRRC8B
ATP6V1A GRAP2 MFSD12 ZFYVE28 ELP4 CNNM2 QSER1 RANBP2 KMT2E RPS23 CHD1L CDK8 TSR1 USP12 CCSER2 CUL5 NUP54 SENP1 ATAD1 ARHGEF2 P2RX1 MEF2A FBH1 NMT1 ELMOD3
LRRFIP1 BCAT1 DUT AVL9 ASXL1 CASS4 SORT1 DNAH8 EIF3K TMEM192 TUFM MBTD1 DDX56 RHOG FOXO3 MPC2 CC2D1A IKZF1 PTPRC INTS7 SLC1A5 ABCC1 IKBIP UBAP1 NCAPD3
IQCE FRS2 MTUS1 TMEM63A OGFOD1 DMGDH NDUFAF6 FOXP1 BAIAP2L1 MASTL ZNF496 NEBL EIF2AK1 CTSA LOXL2 TRIM66 PARPBP MBD5 SACS SACK1D ACIN1 CLSTN1 NUMA1 MAP7 SEC24C
HOMER2 MINK1 PPIP5K1 BRWD3 SQSTM1 STON2 VPS13B RCSD1 SSR2 RCL1 UBN2 CA12 ZNF791 SNRPA FRMD4A DEK RPL4 BMP2K POT1 ZFAND6 ATP5MK THSD4 DDI2 STIM1 PFN1
TMEM41A WWOX SLC11A2 CNOT4 NQO2 AKAP11 FOXN2 MICU2 UBR1 FNIP1 HNRNPC GNAQ ZNF573 YTHDF2 NOL8 MACROD1 PARP1 BAG2 LYRM4 ACTR3B AQR SCG3 EVI5 DSN1 RPL23
GDF15 RASA2 TANGO6 ILRUN DCAF5 PLOD1 PGK1 BCL2L13 SEC11A CATSPERB ESF1 TNPO3 UFSP2 ICAM4 CEP170 TPST2 SAP130 CSTPP1 PTPN12 COL4A5 TEX9 SACM1L XXYLT1 LONP1 RNPEP
ZDHHC14 NLN UQCC1 ACBD3 TAPT1 NOB1 ZFR KIF22 TUBB6 NOSTRIN ABTB3 PRRC2B MGA METTL16 RPLP1 RFESD ABR H3C4 SLC35H1 AGTPBP1 SNX6 WAPL MYO3B ABHD3 EPN2

Decreased expression (500):
MBNL1 TNIK SMYD3 PRKCA ZMYND8 ZFPM2 FGF13 DNM2 GSE1 KIF2A PUM2 CCDC57 STRN3 AMBRA1 PSMA1 TBL1XR1 PRRC2C NCOA3 ARID1A CRKL GOLGA4 ELF2 ALDH1A2 SLC6A6 ATP6V0E1
RPTOR KDM5B CUX1 DMD CCND3 CELF1 ECPAS NUP210 SLC39A11 CNTNAP2 SCARB1 ADGRE2 UBE2L3 NFATC3 SCFD2 PLEKHA5 UBR5 FAF1 FDPS DARS1 FBXL20 RPS8 HPCAL1 ARHGAP11B DYNC2I1
PHC3 ELAPOR2 SLC35F5 N4BP2L2 MED13 HIP1 SLC20A2 RBM6 PTPN7 SCN9A SUSD1 RCOR1 CAPZB MYO1D SACK1A HIPK2 HERC2 ZEB2 SMARCA4 MEF2C CLASP2 ETV6 SSBP3 AFF1 ACSL4
RBFOX2 DCAF6 SBNO1 CLTC HERC1 RAPGEF1 CERS6 CBX5 TTC3 RICTOR TMEM135 SLC19A1 MEIS2 SRGAP2 ATF7IP2 SLC6A8 HLTF TNPO1 RHOT1 AP3B1 LRPPRC RPS2 ADAMTS3 KIAA1958 MAP3K20
HSP90AA1 PPP1R12A REV3L DDX46 GLUL JMJD1C PAN3 MBNL2 TOP2A CR1L MAP1B SRSF4 CDC42SE2 TFRC SNAP29 DNAJC7 TRAPPC12 USP8 ZC3H4 KIAA1328 PHTF1 NOP58 TUSC3 ARRB1 LNPK
NFYC AATF MACF1 BAZ1A WASF2 SERP1 PARK7 PAICS PDCD11 PPARD TPI1 SGMS1 AAK1 SLTM FAM168B RSF1 KIF2C RABL6 NVL IQGAP1 GNGT1 PKP4 ADD3 CBR4 SETD5
CREBBP GBE1 USP24 TAB2 KRT8 RPS11 MRPS18B FOXK2 RBPJ NDE1 HNRNPU PTGES2 UPF3B TRPM7 ITGB1 RNF168 ZNF83 ELOVL6 RALY CDYL FAM178B SUPT6H MRTFA EPC1 PKIB
IPO9 AHCTF1 UCHL5 ANAPC5 MCM3 GSK3B SNX3 ZNF611 CDK13 ERC1 ZBTB20 SNX9 KDM1A PKN3 TTC28 SLC25A21 CDC42BPA TMEM181 PTTG1IP UBE2G2 KIF1B ZFYVE9 RNF4 TLN1 PPHLN1
NCOA4 KRT19 EVL TCP1 CSNK1A1 INTS6 IGF2BP1 TGFB1 GK5 ARL8B PNISR SEPTIN9 PPP6R3 AGO3 SH2B3 MARCHF6 SPAG9 CAPZA1 JAK1 CEP295 FDFT1 RAB11FIP1 SENP7 FBXO34 TXNRD2
MMS22L LYN NT5C2 TTC21B PSMC2 KHDC4 USP36 MADD ATP5MC3 WDR45 SRP72 CREB5 RDH11 TNFRSF1B PROC TSC22D2 MRTO4 ZC3H12C ANKRD17 PRDX2 ROCK1 PPIP5K2 TUBB ZNF215 PCDHB16
HBG1 UBE2H CFH PTBP3 HECTD1 AGPAT3 MCPH1 CPED1 EMC3 GPATCH8 CSPP1 SRPK1 ARID1B PIK3CG TNKS SEH1L PPP6R2 RHEB SIPA1L1 EIF4G3 ATP2A2 PIBF1 MZT2A SREBF2 NFIA
ASNS WDR43 NPEPPS TBC1D14 SIK3 PSMA7 ITSN1 FAR1 LDLR NAP1L1 MYO16 EDARADD ENOX2 RAB6A UCK2 CCT5 MECP2 EGFL7 LRCH3 CAPN7 RFX3 RAI14 ERICH1 BRWD1 CMTM4
LATS1 NPC1 SUPT20H FBXW11 TMEM87A ANKRD11 CLIC4 LPIN1 SAMSN1 CLIC2 GDNF METTL8 MRPS27 SRBD1 PPM1E MTMR2 SCFD1 RO60 VDAC2 UBE3D SP100 ASAP1 AKIRIN1 SEPTIN6 MYB
CTBP2 HIC2 RBMX DDX52 MROH1 VCL GALK2 SFT2D1 FBXL2 RASSF3 ATP2B4 ALG13 PTBP1 NUP62 CCT4 PTRH2 YDJC BTBD7 CTDSPL ERP44 CBX3 SAMD4A TANGO2 HSPB1 IREB2
UBAC1 EML2 BCKDHB UGP2 FBXL13 QRSL1 EIF2B3 TADA2A MED15 OPA3 PLEKHB2 CNOT1 AHCYL2 NIPA1 METTL15 DIS3L2 CLIP2 MTFR1 RABGEF1 PLEC TBC1D20 ADIPOR2 POLE2 SF3A3 SLC25A13
CWC27 DNAJC5 ZBTB35 ASCC3 DHX29 RHBDD2 SDC3 CHST11 AP2A1 NOSIP SORCS1 NCOR2 C1orf159 NCOR1 TBC1D32 TPD52L1 RBSN UBE2G1 PDE4A ZMYND11 KLHL24 SCAPER TMEM59 DGCR8 SARS2
UTP6 TOMM70 BBX ZHX3 SLF2 SLC25A42 RSU1 ISG20L2 SERPINB6 GALNT1 C6orf62 RHOBTB3 OGDH NR2C2 TEX10 ATAD5 MYCBP2 TELO2 AFDN PRKRIP1 IMMT ZC3HAV1 TBC1D15 ECSIT EHMT1
FAM13A DPM1 PFKFB3 PRKDC INSIG1 GPR137 TRIM4 GABRG3 UBE4B MBD4 AP2M1 EIF4A3 MOB3A ZNF292 VCF1 GOLGA2 YY1 ENPP3 MKLN1 CDKAL1 NOL4L PAPSS1 MPP3 PPIG RHAG
VWDE CFDP1 PIP4P2 ATAD3A AGPS POLR2A METAP1D TET3 TIMM44 DDX42 ADCY7 VEGFB ODF2 CDC123 CEP85L YES1 PRRC2A TPM3 GRB2 PITPNA FERMT3 CELF2 E2F3 ANO6 ZBTB43
STT3A ILF3 FAT1 TNKS2 HMGCS1 ITSN2 SNX4 ANKRD12 SEL1L TPP2 CHEK2 SUPT3H TOP6BL FNDC3A SEPTIN11 HYCC2 NCKAP1 TASP1 SMG7 S100PBP RPS6KA5 DTNBP1 CACUL1 CEP70 CDK7
